# 9hr methimazole

Organism: Rattus norvegicus
Source: Enrichr library TG GATES 2020
Set type: genes differentially expressed in rat or human cells and tissues after a compound
Resource: https://toxico.nibiohn.go.jp/english/

Genes (578):
Slc25a25, Acly, Rnf141, Mnat1, Kif21a, Adh4, Rrp15, Klhdc1, Creg1, Psme4, Gstm4, Alyref, Glrx2, Sfpq, Pdp2, Zfp568, Rbm14, Oas1a, Atf4, Acbd6, Tgfa, Rpp40, IRGM1, Ugt2b7, Acyp1,
Timm21, Dnajc2, Ap1s3, Ccdc127, Stbd1, Sdad1, Mt2, Usp39, Mx1, Tars1, Nr1d2, Inmt, Deptor, Eif2b5, Zcrb1, Hmgcr, Nsdhl, Coq8a, Slc43a1, Crebzf, Tsr1, Tef, Mrpl18, Slco1b2, LOC102547700,
Myc, Paqr7, Mx2, Prex1, Nop58, Ier2, Mrps34, Ppil3, Rangrf, Rbmxl1, Srebf2, Nars1, Tsc22d1, Gtpbp10, Eprs1, Il7, Inhba, Veph1, Klf11, Tmcc1, Mrpl47, Sowahc, Mtx3, Ca8, Slc4a4,
Tbc1d15, Rhbdf1, Ppat, Timm8b, Aqp8, Trim37, Nadk2, Xpo4, Fads1, Abca1, Polr3g, Lsr, Stard4, Caap1, Cnot11, Ppcs, Abcc4, Clock, Tgm2, Fbxo22, Kpna4, Tbce, Edem1, Rarb, Wee1,
Il33, Ccnb1, Atpsckmt, Mki67, Rin3, Orm1, Ldlr, Stip1, Prkci, Timm9, Stk4, Plaa, LOC100910973, Hace1, Eef1akmt2, Nol8, Ugdh, Pdk2, Tshz1, Cpt2, Sec22b, Gbp7, Nip7, Homer1, Cptp,
Dhx30, Pafah1b2, Qtrt1, Tnrc6a, Pdk4, Trmt61a, Tomm5, Hycc2, Nop16, Taf11l1, Slc25a23, Mrps18b, Bop1, Acy3, Trmt6, RT1-S3, Sgk1, Pdzph1, Sclt1, Tmem62, Mknk2, Slc4a7, Per2, Ndc1, Cyp26b1,
Ube2f, Polr1b, Retreg1, Poteml2, Pclaf, Zfp189, Nus1, Afg3l2, Epb41, Chdh, Slc26a1, Nup153, Fam174c, Pa2g4, Gnai3, Kxd1, Fabp7, Prps1, Rars1, Zfp36l1, Rbm39, Irf7, Entpd5, Ca2, Psmd12,
Cct8, Wwc3, Tmem41a, Gpm6a, Ifi27l2a, Mybbp1a, Avpr1a, Yars1, Spryd7, Kctd20, Mix23, Lysmd2, Oaf, Pfdn4, Cemip, Tmem163, LOC102552343, Arpp19, Foxa3, Slc16a12, Eif5b, Pgam5, Zfand2a, Tsc22d2, Ccnd1,
Nhsl3, Hjv, Rbm34, Mrps2, Hmox1, Kti12, Zfp639, Cpne8, Prmt3, Med7, Cxcl10, Bcl2l1, Thumpd3, Thoc1, Ccnb2, Timm17a, Pex11a, Pex39, Cep76, Mab21l3, Acer2, Unkl, Popdc2, Eif3b, Angptl2,
Dnajc12, Tmem38b, Iars1, Lurap1l, Fitm2, Ndst1, Gnl3, U2af1, Mbnl2, Zfp703, Rpf2, Gart, Lpar6, Naa15, Kgd4, Chd1l, Cyfip2, GM50478, Trib3, Scap, Cnot4, Tfb2m, Fads2, Cct5, Mybl1,
Cd163, Khnyn, Fam216a, Ndufaf4, Bfar, Ccdc86, Gar1, Fdft1, Gulo, Lrat, Lpcat3, Nfkbiz, Acox3, Znrd2, Phb2, Ephx1, Tstd3, Txlng, Onecut2, Ctps1, Dph5, Setd4, Txnrd1, Psmc6, LOC100909491,
Alg12, Igsf11, Dpy19l3, Mgst2, Emc6, Eci1, Pde4b, Fam98b-ps1, Usp18, Rassf6, Timm8a1, Cavin3, Acacb, Eef1e1, Arl4a, Cfap20, Cryl1, Ifgga2l1, Tefm, Gemin4, Mdm2, Mettl2a, Atf1, Smoc1, Snrpf,
Eif1a, Bhlhe40, Acsl3, Csrp2, Ddx39b, Bmf, Chchd7, Cers6, Imp3, Foxo3, H6pd, Gjb2, Elapor1, Ddx18, Med13, Lmbr1, Asl, Qprt, Aldh1b1, Maff, Gucy1b2, Xpot, Zswim7, Asns, Sdf2l1,
Hsd17b2, Herc3, Cct6a, Ghitm, Sesn2, Ftsj3, Ttc27, Kctd5, Ano9, Tbrg4, Abce1, Riox1, Adpgk, Hes6, Sephs2, Slc22a23, Rcan1, Gstt3, Slc22a5, Eif4ebp3, Slc13a5, Cmpk2, Ecpas, Fgf21, Gne,
Mrps30, Serpina6, Tmem150c, Tbl3, U2af1l4, Atad3a, Tor3a, Uqcc4, Gclm, Sik1, Kcnh1, Nolc1, Spice1, Yrdc, Gpn2, Pno1, Cgnl1, Mmp15, Ppp2ca, Erg28, Ppfibp2, Galm, Anapc16, Eif4e2, Abhd15,
Cgrrf1, Hspb8, Smim26, Optn, Hexim1, Sbno1, Mrpl12, Snrk, Bcap29, Wasl, Dhdds, Ceacam1, Nqo1, Tp53inp2, Slco1a4, Rpia, Stat3, Smtnl2, Tomm20, Spc24, Usp10, Prss32, Dcaf13, Eif1ax, Rrp12,
Nol9, Gsr, Zfp593, Wsb1, Lss, C18h5orf63, Nsmce3, Fbxo30, Rtp4, Tmem259, Gbp2, Mak16, Gclc, Adgrl1, Gpatch11, Bud23, Rab5if, Riox2, Prmt7, Slc25a32, Lyrm2, Srxn1, Rhobtb1, Cyp8b1, Kif26b,
Slc25a48, Pabpn1, Zdhhc7, Fubp1, Lgsn, Aldoa, Carhsp1, Bola3, Xbp1, Mat2a, Trub1, Thg1l, Cdip1, Me1, Prpf38a, Asf1a, Wdr74, Ccar1, Nedd9, Sc5d, Esrrg, Znhit6, Palmd, Aimp2, Dimt1,
Irak3, Nampt, Adipor2, Pcbp2, Nherf1, Slc25a28, Lgalsl, Rapgef4, Fam89a, Etfrf1, Spring1, Mdh1, Snrnp27, Siral2, Gmps, Pigy, Lgr4, Hibch, Slfn3, Ubash3a, Nudt4, Pls1, Mcts2, Snx33, Gpat4,
Slc3a2, Mmachc, Kmo, Ptgr1, Nrep, Tsku, Slc19a2, Polr1f, Phldb2, Mtap, Igfals, Slc35e3, Ppp1r3b, Rcbtb2, Ncbp1, Eif2b3, Aco2, Nop2, Por, Igtp, Ier3, Ddx17, Zfp212, Wdr89, Noc2l,
Atp5if1, Impdh2, Nifk, Prxl2b, Nnmt, Mcrip2, Pabpc1l2a, St3gal6, Tent4b, Adamts7, Tnfrsf1a, Vegfc, Tmem185b, Erh, Dnaja3, Bzw2, Mex3b, Stac3, Zfand5, Ddx1, Hyal3, Cxcl12, Camk2n1, Baiap2l1, Ddx39a,
Pspc1, Klf12, Htatip2, Ppan, Gch1, Umps, F3, Gsta3, Pip4p2, Fkbp5, Ptprf, Spsb1, Utp15, Cth, Brix1, Gtf2h1, Phf6, Psmc5, Ddx21, Api5, Mmd2, Klhl2, Tbkbp1, Acot4, Cebpz,
Rarres1, Nap1l1, Acyp2, Kat14, Tomm70, Apex1, Gorab, Mafg, Awat1, Ltv1, Otud6b, Akap9, Osgin1, Fam135a, Akr7a3, Etnk2, Ubxn8, Slco2a1, Pla2g12a, Nup205, Kbtbd2, Utp20, Bloc1s2, Hccs, Slc25a17,
Lims2, Rnf170, Pak1ip1
